Organism: Homo sapiens
Source: Enrichr library Kinase Perturbations from GEO
Set type: genes differentially expressed after knockdown, knockout, mutation or overexpression of the named gene
Resource: http://www.ncbi.nlm.nih.gov/geo/

Up-regulated or higher (300):
AATF ABCC5 ACLY ADIPOR2 AIDA AIRIM ALB ALG5 ALMS1-IT1 ANK1 AQP3 ARF4 ATF4 BCL2L1 BTBD1 BTG3 BUD31 BZW1 C1QBP C2orf69 C6orf120 CBX4 CCDC138 CCDC59 CCNA2
CCNH CCNT2 CCT2 CCT4 CCT6A CCT8 CDC42EP4 CDK12 CEBPZ CERS2 CFLAR CHAC2 CHPF CISD1 CISH CLEC4D CLSPN CMSS1 CNOT10 COA7 COPS8 CSTF2 CTAGE1 CTBP2 CTSC
CTTN CXorf38 CYB561 DCBLD2 DDN DDX18 DDX20 DDX21 DDX31 DDX47 DDX49 DHX33 DIMT1 DIS3 DKC1 DLAT DNAJA2 DNAJC11 DR1 DUS2 DYNC1LI1 EARS2 EBNA1BP2 ECD EIF3J
EIF4G1 EIF5 ERFE EXOSC2 EXOSC8 EXTL2 EYA3 FAM168B FAM241A FERRY3 FTH1 FTSJ3 GADD45A GAR1 GATA1 GNL2 GRSF1 GTPBP4 HACD3 HCFC1 HECTD4 HES6 HHATL HK1 HNRNPF
HPS4 HSP90AA1 HSPA14 HSPA9 IARS1 ID1 IER3 IFT56 IKBIP IKZF4 IL18R1 IMPA1 ING5 INHBE INO80C IPO11 ISG20L2 JPT2 KANSL2 KAZN KCNK5 KDELR2 KNSTRN KPNA4 KRT222
LEO1 LEPR LIF LINC00301 LINC00621 LINC00869 LOC100133130 LOC100420758 LOC101927131 LPCAT3 LUC7L2 LYAR MAIP1 MAK16 MAP2K3 MBD1 MCM10 ME2 METAP1 METAP2 METTL13 METTL5 MFN2 MIMS1 MINPP1
MLX MMD MPHOSPH10 MRPL3 MRPL36 MRPL42 MRPS10 MRPS22 MRPS30 MRS2 NANP NARS1 NCBP3 NDFIP2 NDUFAF4 NDUFAF6 NEDD4L NELFA NIP7 NKRF NOC3L NOL11 NOL7 NOL9 NOP56
NPM1 NR6A1 NSUN2 NUDC NUP205 NUP35 NUP93 NUS1 OAT OFCC1 OGFOD1 OSM OXNAD1 PAK1IP1 PAXIP1 PCDHGA10 PGAM5 PITPNB PLEKHB2 PLIN2 PMP22 PMPCA PNLIPRP2 POFUT1 POLR3E
POLR3F POU4F1 PPHLN1 PRELID3B PRMT5 PRPF38A PRPF4 PRR3 PSMA1 PSMD1 PSME3 PTGES3 PTP4A1 PTRH2 PWP1 PWP2 RAB10 RAB11FIP2 RAN RARS1 RBM12 RBM28 RCL1 REXO2 RFESD
RFK RHAG RIOX1 RP9P RPF2 RPL7L1 RPS6KB1 RRP1B RWDD4 SAR1B SDHAF3 SEC61A1 SELENOS SGTA SHLD2 SKA1 SLC12A2 SLC27A2 SLC29A1 SLC3A2 SLX4 SMG8 SMNDC1 SOCS2 SPCS3
SRPRB SS18L2 SSB STARD7 STIP1 TAF9 TAX1BP1 TBPL1 TBXA2R TDG TERF2 TIMM50 TIMP3 TIPIN TMBIM1 TMEM108 TMEM165 TMEM216 TOMM70 TPM1 TRMT10C TRMT61A TTC7B TTPAL TUBA4A
TUBA4B TULP3 TUT1 TXLNG TXNDC9 UBA5 UBE2G2 UBE3A UBL4A UCHL5 UMPS UPF1 URB2 UTP11 UTP14A VAPA VBP1 VDR WDR12 WDR36 WDR5 XPOT ZCCHC10 ZFPM1 ZNF639

Down-regulated or lower (300):
AAK1, ABRACL, ACAA1, ACADS, ACP3, ACTG1, ADAMTS10, ADAMTS19, ADCY7, ADD3, ADORA3, AGRN, AHRR, AIF1, AKT2, ALDH16A1, ALOX12, ANKRD20A9P, ANKRD30B, ANXA4, APEX1, ARHGAP17, ARHGAP23, ARHGAP30, ARID4A,
ARL2, ARNT, ARPC5, ASAH1, ASRGL1, ATG13, ATP2B4, ATRAID, BARD1, BBIP1, BCLAF3, BEND5, BIRC7, BTF3P13, BTG1, BTN2A3P, C1orf21, C1QTNF6, C9orf85, CACNA2D4, CASP6, CBX1, CCDC28A, CCDC61, CCL23,
CCL28, CCNB1IP1, CCNDBP1, CD1D, CHMP3, CIAO2A, CIDEB, CITED4, CNOT2, CORO1B, CPSF3, CPXM1, CRACD, CRBN, CTHRC1, CTNNAL1, CTPS2, CTSG, CTSS, CWH43, CYSLTR1, DDOST, DELE1, DERA, DEUP1,
DHX40, EAPP, EEF1A1, EEF1G, EFCAB6, EGLN2, EIF3L, EIF4B, ELF4, EMID1, EPN1, ERP29, EVL, FANCG, FGGY, FIG4, FKBP8, FRY, FSCN1, FXYD5, FZD10-AS1, FZD2, GCM2, GGH, GIT2,
GLG1, GLMP, GLRX, GOLGA5, GPAA1, GRAMD1A, GRN, GSTK1, H2BW4P, H6PD, HADHB, HAUS1, HBP1, HIVEP1, HLA-F-AS1, HPS3, IFT122, IFT52, IGFBP7, IL10RB, IMPA2, IMPDH2, INSR, IQGAP2, JAM2,
KANK2, KCNK13, KHDC3L, KIAA1549L, KIF20A, KIZ, KLF7, KLHDC1, KLHDC2, KLHL22, LAPTM4A, LAT2, LILRB4, LINC00623, LMBR1L, LOC100134937, LOC100505942, LOC100507642, LOC147004, LOC257152, LOC283485, LOC441179, LOC728705, LOC729083, LYRM9,
MAGED1, MAGT1, MAML3, MAP3K11, MAP3K6, MARCHF1, MASP2, MCCC1, MCM5, MEOX2, MEX3D, MGST2, MITD1, MMUT, MRC2, MVB12B, MYCN, MYH1, MYOZ3, NAAA, NCALD, NEXN-AS1, NRM, NUCB2, NUDT3,
PACS2, PAIP2, PDLIM7, PEG3-AS1, PGK1, PHLPP1, PHYH, PIGT, PIK3C3, PIN4, PINK1, PLAC8, PLCB1, PLSCR3, PMS2P1, PNPLA8, PPDPF, PRR4, PSEN1, PSME2, PTK2B, PTPN23, PTTG1IP, PYCARD, QARS,
RAB11FIP5, RAB27A, RAB2A, RAD9B, RALBP1, RAP1A, RENBP, RGS2, RHOQ, RIMS2, RMI1, RNASEK, RPA3, RPL14, RPL23A, RPL26, RPL3, RPL6, RPL7A, RPS17, RPS18, RPS20, RPS25, RPS9, RRAGB,
RUNX2, SASH1, SCP2, SDK2, SECISBP2, SH2D3C, SH3BGRL, SH3BP4, SIK3, SIX3, SLC15A4, SLC24A1, SLC41A3, SLC9A6, SLITRK4, SLU7, SNX1, SNX18, SOX2-OT, SOX4, SPAM1, SPATC1, SPEF2, SPON1, SSH2,
STMN1, STRADA, STX18, STX4, SYNE1, SYT17, TAOK3, TBC1D10C, TCEAL1, TMEM14B, TMEM218, TMPRSS15, TMSB10, TNS3, TPT1, TRAPPC11, TRO, TSC22D3, TSPOAP1-AS1, TTLL1, TUBA1A, UBA7, UBE2A, UBR7, ULK2,
UQCRB, USP3, UTF1, VAMP8, WDR72, YPEL5, ZBTB8A, ZFP30, ZFP41, ZIC1, ZNF182, ZNF189, ZNF318, ZNF362, ZNF45, ZNF492, ZNF503, ZNF503-AS2, ZNF625, ZNF627, ZNF684, ZNF791, ZNF93, ZSCAN16-AS1, ZSWIM8

Gene list: ABL1_mutant_24_GDS4046
Study: GDS4046
